Gene list: BRD-K24132293_piperlongumine (HPLC)_SW620_6.0_h_10.0_um
Species: Homo sapiens
Database: Harmonizome dataset LINCS L1000 CMAP Signatures of Differentially Expressed Genes for Small Molecules
Set type: small molecule perturbation
Association: gene-small molecule associations by differential expression of gene following small molecule perturbation
Measurement: gene expression by L1000 assay

Increased expression (107):
GATA6, IER5, KRT14, MT1M, 1060P11.3, IFITM1, CEACAM7, GUSBP11, MS4A12, ATF3, TTC3, ADM, FOS, CD163, DENND1B, TNNT1, H2BC12, HSPA1A, IGLL3P, UGDH, AREG, COL5A2, TXNL4B, PDGFRA, CTH,
ARL4C, SCGB2A2, HLA-DQA1, VSIG4, LEFTY1, COMP, JUNB, NRCAM, NPTX2, HLA-DQB1, H2BC5, SATB2, DAB2, ARC, DSP, JCHAIN, TUFT1, BTG2, GAGE3, IGLJ3, DNAJB9, PRRC2C, DNAJB4, TRIB3, UGT2B17,
C6orf62, ABHD3, CD52, SGK1, DDIT4, DNAJB1, PAPSS2, IGFBP5, DLK1, PEG3, SLC38A1, DDIT3, UPP1, BAG3, HMOX1, C1QA, CLCA1, HSPA6, CLIC4, CHI3L1, SAT1, KRAS, APPBP2, H1-2, STAR,
SNX7, KRT6B, CDKN1A, SCGB2A1, CADM1, IFRD1, MAP1LC3B, WASL, SLC38A2, KRT23, SERINC3, IGHD, AMIGO2, SEL1L3, PMAIP1, H2AC6, OPN3, CX3CR1, HERPUD1, ZG16, H2BC12L, ZFP36, EGR1, SQSTM1, PKP2,
IER2, FTH1, IGHM, IQGAP1, CPE, GADD45B, SCGB1D2

Decreased expression (49):
ACSL1 ARPP19 ASAH1 ASAP2 ATP6V0E2 B3GNT1 CAVIN2 CCDC85B CCNA2 CENPA CTSC CYP4B1 DAPK1 DUOX2 EMG1 ENO2 EXOSC4 F12 F5 FAM216A GPC3 GTF2H5 IGF2BP3 IGFBP2 IMP3
KANK1 LAMP5 LAPTM4B NME4 OXA1L PDGFA PEBP1 PGM1 PPP2R3C PRORP PSCA SORD SOX4 TCN1 TGFBR2 TJP2 TMED3 TMEM185B TMX4 TNFSF10 TSPYL5 UBE2E3 UBL3 UPK1B
